Organism: Homo sapiens
Source: Enrichr library HDSigDB Human 2021
Set type: gene signatures collected for Huntington's disease research
Resource: https://www.hdinhd.org/

Genes (184):
LEO1, CRNKL1, PTPN23, RINT1, KIF5B, GORASP2, TECR, PRKACA, NPC2, CSE1L, EHD3, KLHL9, EEF1AKMT2, PTEN, DCPS, AVL9, DHX30, LSM2, CAB39, SERPINH1, RABGGTA, FBXO22, CARS1, PGM3, ICA1,
MAPK8IP3, RARS2, RAB33A, PEPD, SNX16, CHCHD2P9, AKAP6, AP3B2, IST1, SRSF1, TPD52L2, TGFBRAP1, ROMO1, ATCAY, STAG2, SRRT, ARID1B, YTHDC1, DHX35, NDUFAF1, ARHGAP21, GABARAP, IRF3, UBE2E1, RIMS4,
SART3, ALKBH6, CCNT2, DNAJC16, MIEN1, P4HTM, RUVBL2, NACA, ARHGAP1, KIF3A, SNRK, HSPBP1, GPS1, CDC16, KCNAB3, ZC3H11B, DIP2C, TMEM33, RTF1, MARS1, SF3B1, SPTBN1, XAB2, RALGAPA1, SOWAHC,
PITPNB, SLC7A5, ACAD10, OSBPL9, SORT1, SMARCD1, CDC42BPB, RGS6, WDTC1, DDX6, PLCXD3, ZC3H11A, CHCHD2, EIF4G1, RYBP, PPP2R5E, SETD3, CHURC1-FNTB, ZMYM3, SYT11, XRN2, API5, EIF4A2, ZER1, CCAR2,
DNM2, SACM1L, DENND6A, FMN2, TRAPPC11, RPS10, RAB1A, DYNC1LI2, TMPO, YWHAE, OTUB1, CREB1, CHD4, GMPPA, PLRG1, DHX38, SERPINF2, NYAP2, SSRP1, PRPF38A, PTAR1, RFESD, PELO, GSTZ1, FNTB,
ZFX, CALM1, CPSF4, GLTP, DYNC1LI1, BTAF1, VSTM2A, ZNF638, GIPC1, MAST1, HERC1, MIMS2, CDH20, PKNOX2, FUNDC2, MAP2K4, EIPR1, APPL1, GSPT2, CCDC25, SRP72, PCYT1B, MCRIP1, LPIN2, L1CAM,
QARS1, PSMD2, PIANP, SEC24B, KCND1, MAGI1, GRK6, GFOD1, RPS15A, USP24, AURKAIP1, RNF170, MKRN2, PRKACB, FLNA, TRIO, CFDP1, NUDT21, CSMD2, SNX30, DCAF6, TTC7B, EIF2B2, ABCD2, HECTD1,
ATG5, CLTC, EXOC2, RALA, U2SURP, CDK5RAP3, SMAD2, NUDT7, RNPEP

Set: Striatum Protein Module pM19 (Lightyellow) PMID26900923
Study: PMID:26900923
